Gene list: LJP009 A375 24H-XMD-892-1.11
Species: Homo sapiens
Database: Enrichr library LINCS L1000 Chem Pert
Set type: genes differentially expressed after treatment with a drug or compound
Resource: https://clue.io/

Up-regulated or higher (30):
- BHLHE41 (basic helix-loop-helix family member e41)
- MMP7 (matrix metallopeptidase 7)
- CDH1 (cadherin 1)
- RBP1 (retinol binding protein 1)
- DHRS2 (dehydrogenase/reductase 2)
- TMT1A (thiol methyltransferase 1A)
- CTNNAL1 (catenin alpha like 1)
- GLIPR1 (GLI pathogenesis related 1)
- MOK (MOK protein kinase)
- HERC6 (HECT and RLD domain containing E3 ubiquitin protein ligase family member 6)
- TM9SF3 (transmembrane 9 superfamily member 3)
- ANXA1 (annexin A1)
- CLDN10 (claudin 10)
- ZSCAN18 (zinc finger and SCAN domain containing 18)
- ARL4C (ARF like GTPase 4C)
- PLCB1 (phospholipase C beta 1)
- TMX4 (thioredoxin related transmembrane protein 4)
- ALDOA (aldolase, fructose-bisphosphate A)
- CYP1B1 (cytochrome P450 family 1 subfamily B member 1)
- RHOBTB3 (Rho related BTB domain containing 3)
- COX7A1 (cytochrome c oxidase subunit 7A1)
- ADD3 (adducin 3)
- OPHN1 (oligophrenin 1)
- CFH (complement factor H)
- ENO2 (enolase 2)
- TACSTD2 (tumor associated calcium signal transducer 2)
- IGFBP5 (insulin like growth factor binding protein 5)
- PLAAT4 (phospholipase A and acyltransferase 4)
- CCK (cholecystokinin)
- NID2 (nidogen 2)

Down-regulated or lower (29):
- SLC75A1 (solute carrier family 75 member 1)
- MAP4K4 (mitogen-activated protein kinase kinase kinase kinase 4)
- N4BP2L2 (NEDD4 binding protein 2 like 2)
- GABRE (gamma-aminobutyric acid type A receptor subunit epsilon)
- ALDH1A3 (aldehyde dehydrogenase 1 family member A3)
- SERPINB2 (serpin family B member 2)
- MAP7 (microtubule associated protein 7)
- PI3 (peptidase inhibitor 3)
- CEACAM6 (CEA cell adhesion molecule 6)
- PENK (proenkephalin)
- TUBB2A (tubulin beta 2A class IIa)
- AQP3 (aquaporin 3 (Gill blood group))
- IL13RA2 (interleukin 13 receptor subunit alpha 2)
- ACKR3 (atypical chemokine receptor 3)
- TIMP3 (TIMP metallopeptidase inhibitor 3)
- EIF2S3 (eukaryotic translation initiation factor 2 subunit gamma)
- ENPP2 (ectonucleotide pyrophosphatase/phosphodiesterase 2)
- CRISP3 (cysteine rich secretory protein 3)
- CALM3 (calmodulin 3)
- FHL1 (four and a half LIM domains 1)
- NGRN (neugrin, neurite outgrowth associated)
- HMGCS2 (3-hydroxy-3-methylglutaryl-CoA synthase 2)
- BTG1 (BTG anti-proliferation factor 1)
- PNISR (PNN interacting serine and arginine rich protein)
- NEAT1 (nuclear paraspeckle assembly transcript 1)
- FGFR2 (fibroblast growth factor receptor 2)
- PPIF (peptidylprolyl isomerase F)
- GRN (granulin precursor)
- BPHL (biphenyl hydrolase like)
